Set: ERBB4 knockdown 96h A375
Species: Homo sapiens
Database: Enrichr library L1000 Kinase and GPCR Perturbations
Set type: genes differentially expressed after knockdown, knockout, mutation or overexpression of the named gene
Resource: https://clue.io/

Up-regulated or higher (300):
DEFB1, OSBPL10, H2BC15, FBXL5, NEU3, KRTAP1-1, EIF3J, MYCT1, BUD31, ASIC2, GCAT, ZNF79, CNTLN, CACNA1D, CHRNA4, EDDM3A, ATP2B3, PVT1, GPATCH4, SRF, LOC79999, AURKB, LAMC2, POLG, MTRF1L,
UBE2D3, SPATA6L, CRYGA, SMAP1, CASP9, EFEMP2, KATNA1, PRPSAP2, CEP192, DRD5, ASB4, MCF2, ATP1A3, SULT2B1, MTHFR, BRAP, ITPK1, WDR77, LMO4, ANKH, EPS15L1, HIF1A, LGALS3, CABP1, ULBP1,
PSG4, PMS2P4, LOC100506469, USE1, NOL10, KCNC4, HES2, LOC100130354, IL13, SPTB, ERMAP, MED14, SIGLEC8, YIPF6, PHF10, MIP, GCNT4, KDM4C, CLUL1, TMEM106C, ECSIT, MKRN3, NR4A3, PCSK6, ADAM22,
SIK2, ZBBX, OR7A10, H3C6, KPNA5, DHX35, PRODH, CEP295, CACNA1G, MEG3, PCDHGA9, PCDHGB5, PACC1, CPLANE2, SOX1, CCDC87, AGFG2, DENND1A, RAG2, RHBDL1, ZNF287, ELAC2, RAP1GAP, KCNMB3, CLCA4,
ABO, ATP8B2, CEP250, THPO, GARNL3, DOCK9, RLBP1, DALRD3, ARHGAP25, SLC24A1, TMEM74B, KPLCE, RAB28, DYNC2H1, DPY19L1P1, ZNF335, ZNF154, RPS19, TRMT2A, COMT, PEX7, HOOK2, SUPT5H, DEPDC5, AGTR2,
MAGEL2, ICAM3, GBX1, DECR1, LINC00312, CACNG5, TRPC2, FAAP24, SARDH, SUPT7L, TACR1, EMC1, CEACAM4, URB1, CHEK2, NAV3, PLCB3, ARHGEF38, RGS12, NCOA3, RAD50, LOC100130331, DCAF10, WDR44, PTCD2,
RAB2A, SLC45A2, LOC100507164, BOK, ANKRD34C, TCF20, BUB1B, SLC12A4, CTIF, TRPM1, PTDSS2, PDZD7, PDHA2, OR2H1, LY6G6E, OVOL2, LRP3, CLOCK, FAM215A, RER1, ZSCAN2, LARP7, RPGR, ELSPBP1, DLX4,
MGC2752, MC5R, GIPR, ZNF10, GLRA1, GPR75, SCN2B, MUSK, P4HTM, PEX16, SLC12A6, INPP5J, PAX3, HGC6.3, LRCH1, GTF2H1, ITM2B, ATN1, TAS2R13, BRD7, OPRD1, AP4S1, SOBP, DUSP21, MGP,
NOP14-AS1, DESI1, C8orf44, MAST1, NR2E3, BCAP29, SNCB, ZNF215, NEUROG3, PARVA, ZNF76, DDX3X, ZCCHC4, BRSK2, UBE2I, NMT2, NIPAL3, RBM39, ABCC10, PDHX, TAP2, ARFGEF2, CRYGD, NSG1, INPP1,
GATA2, SERPINE1, WNT7A, CPLANE1, KCNC1, KCNQ4, PTPRG, SMCP, ERP44, FAM66D, FBXW10B, H2BC3, POLH, TSPAN9, IGLV6-57, P2RX3, RFX3, VPS54, METTL4, ADGRE3, EML2, EYA3, FZD9, BBS7, RPL19,
PRO2012, SLC7A4, RHEB, MTNR1B, AMELY, PPBPP2, ST8SIA2, RPN1, IER3IP1, OR3A3, TEX13A, BIN3-IT1, MYCBP2, SLC2A4, OR6A2, B9D1, PSG1, FLJ13224, GNL3LP1, LOC100131532, KRT37, PIK3C2G, NMUR1, MAMLD1, DNAJC24,
DHRS12, KCNK13, TRPA1, PSG7, NR6A1, SLC43A1, CHD5, AXIN1, ZNF550, RNF122, CCT5, NOL7, POU3F3, VWA7, ALPI, PRKCE, TNNI2, XRCC6, PKDREJ, SLC30A5, E2F2, NRG2, RNF41, PCNP, RANBP1

Down-regulated or lower (300):
ZNF471, SDHB, THTPA, CHST3, AZGP1, RPL7A, CAPZA1, PLA2G4A, PCDH1, SSX7, SLC26A6, ECH1, HIRIP3, NSUN5P2, CDKL5, ABCD2, TGFA, ZNF197, DNM1, PDCD6, CCDC57, RAB7A, KRT35, NDUFAF5, TFAP4,
MAT2A, DCX, CLEC2B, LOC145678, ZNF235, PTPRZ1, LAT2, XYLB, ZNF16, CYP2A7, SDHD, SNRNP200, LOC647070, ULK4, NPTX2, DDO, MC2R, PYCR1, PCNA, ZNF33B, VAC14, DYRK1A, SPIN2A, CT62, GJB3,
BFSP1, NDUFB6, LOC100127886, EEF1G, MRPS22, CPT1A, GJA1, EWSR1, DNM2, RREB1, MEN1, ACADSB, CASKIN2, MBD2, LPAR4, SMURF1, SLC25A10, GTF2E2, AVL9, ZIC4, HMG20B, FAM13C, ADAM20, LIMD1, NT5M,
SAP30, MRPL18, AVP, PPP2R5E, CPSF1, SPOCK1, GDE1, TRBC2, ASTE1, CCNB2, TRPC3, SCNN1G, TMEM53, SNX24, ZNF143, RAVER2, NDUFA9, BUB1, HTRA2, PCCB, COL19A1, LINC00260, DDIT4, ASPHD1, LHPP,
AAAS, RPS10, CDC20, CIITA, CLCN5, DUSP3, LIM2, RXRB, ERMP1, HABP4, B3GALT5, CCDC198, TK1, ADAM17, PADI1, ZNF142, GRIN2D, FOXRED2, ZBP1, P2RY1, B3GALT4, TAF1C, ANKMY1, MTHFSD, LDHAL6B,
TRPC5, TBX6, ARNT2, KRTAP1-3, RCE1, KLF12, ARMC7, OPRM1, PMS2P1, PNLIPRP1, FABP2, TMCO6, MIER2, SLC25A6, ABCD4, TAPT1, TACO1, SMTN, MVB12B, PHLDB1, MVD, PSMD7, PSMG2, CSF2RB, LSG1,
TPT1, CCDC28B, PLXNB3, OR12D2, EXT1, GFM1, PIMREG, TOM1L1, SOX30, TAS2R4, RDH8, CTAGE1, TMEM151B, MYOZ3, ZNF586, DUX1, ITGA7, ANKS1B, SLC22A6, SF3B2, HMGXB3, NR2F6, AGPAT5, SHMT1, VCPIP1,
RPS27, WDR55, SLC16A5, ZMIZ1, CACNG1, PCDHA3, RETSAT, CYSLTR1, RPL41, LINC01711, TBC1D13, SFT2D2, SHB, PPIEL, GP6, GEMIN8, IKZF4, POLE3, PDLIM4, GTF3C5, VPS35, DNAAF8, EHMT2, PLCE1, CENPI,
OTUD7B, LGALS1, DEFA4, AHCYL1, RASAL2, VPS26C, NSDHL, SUPT4H1, TOP3A, RRP1B, DDX47, RPL32, ACTR1A, TPPP, RNGTT, CSTF2, ART1, TCP10L3, ZNF221, ZNF473, SH2B2, CTDP1, CPA1, ZNF507, HJURP,
EP300, FAM131B, SLCO1A2, FTSJ3, FN3K, NLE1, GJB1, CAMK4, NUDT7, ATAD5, STAMBPL1, CSDE1, ZNF282, C6orf47, ATF7, TNFRSF21, DRG2, RASSF4, SUOX, PRUNE1, MEOX2, ZNF174, TRAF2, BLZF1, CDC23,
MAP6D1, C2orf42, DIAPH2-AS1, OXA1L, EZH1, GPR135, CCDC85B, PFN1, DEGS1, H1-6, SDHA, TRIM48, TROAP, SLC4A2, PPP1R11, RERE, NIN, ZKSCAN8, CENPS, STAT5B, TRAFD1, CDK5, OGFR, PC, MVK,
EPB41L2, ARR3, CNOT8, ABL1, HMMR, NUP85, ERN2, GPRIN2, MKS1, CD58, PBOV1, RND2, PSMB6, PRKN, NPPA, TRAIP, PFDN1, PIGV, AAK1, GPR137, SLC6A6, HMGCS1, RPA2, PRODH2, SBSPON
